# CPC006 HCC515 24H-rho kinase inhibitor iii [rockout]-10.0

Organism: Homo sapiens
Source: Enrichr library LINCS L1000 Chem Pert
Set type: genes differentially expressed after treatment with a drug or compound
Resource: https://clue.io/

Up-regulated or higher (50):
DLG3, CYP1A2, ADRA2A, HLA-DRA, HNRNPA3, ARID5B, ATF4, EPB41L3, EPS15, COL4A6, APEH, EHD2, WIPF2, ABHD2, RASGRF1, DNAJA2, ARFIP1, ADGRG1, GNG5, ATG13, SCCPDH, COPS7B, LGI1, ATXN10, TRIM13,
ANXA7, ACO2, ATP5PO, ACOX3, POLR2E, ADRA2B, CDC14B, SMNDC1, ANPEP, FBXL12, NTRK2, PCLAF, JUN, IL16, BTBD2, ADRA1A, APMAP, GOSR1, AGO2, CERS4, AMACR, BTF3P11, GTF2H2B, ATP6V0E1, TMEM230

Down-regulated or lower (86):
- ITPR3 (inositol 1,4,5-trisphosphate receptor type 3)
- ARHGAP35 (Rho GTPase activating protein 35)
- CSPG4 (chondroitin sulfate proteoglycan 4)
- H2BC8 (H2B clustered histone 8)
- CD24 (CD24 molecule)
- ATP6V0E2 (ATPase H+ transporting V0 subunit e2)
- PXN (paxillin)
- CD93 (CD93 molecule)
- EHD3 (EH domain containing 3)
- AMACR (alpha-methylacyl-CoA racemase)
- PTPN21 (protein tyrosine phosphatase non-receptor type 21)
- ANKRA2 (ankyrin repeat family A member 2)
- FOXM1 (forkhead box M1)
- PROS1 (protein S)
- HDAC6 (histone deacetylase 6)
- SH3BP5 (SH3 domain binding protein 5)
- TFAP2A (transcription factor AP-2 alpha)
- CFLAR (CASP8 and FADD like apoptosis regulator)
- CROCCP3 (CROCC pseudogene 3)
- CORO1A (coronin 1A)
- CCDC81 (coiled-coil domain containing 81)
- CDV3 (CDV3 homolog)
- XBP1 (X-box binding protein 1)
- ABCC6 (ATP binding cassette subfamily C member 6)
- F7 (coagulation factor VII)
- APOBEC3G (apolipoprotein B mRNA editing enzyme catalytic subunit 3G)
- ST6GALNAC2 (ST6 N-acetylgalactosaminide alpha-2,6-sialyltransferase 2)
- ALDH3A2 (aldehyde dehydrogenase 3 family member A2)
- ADAM23 (ADAM metallopeptidase domain 23)
- ARID1A (AT-rich interaction domain 1A)
- PIGB (phosphatidylinositol glycan anchor biosynthesis class B)
- CIZ1 (CDKN1A interacting zinc finger protein 1)
- CRB1 (crumbs cell polarity complex component 1)
- CPNE6 (copine 6)
- GYS1 (glycogen synthase 1)
- TCERG1 (transcription elongation regulator 1)
- FDFT1 (farnesyl-diphosphate farnesyltransferase 1)
- SLC37A4 (solute carrier family 37 member 4)
- TRAPPC6A (trafficking protein particle complex subunit 6A)
- ACRV1 (acrosomal vesicle protein 1)
- XPNPEP2 (X-prolyl aminopeptidase 2)
- CA14 (carbonic anhydrase 14)
- ANXA11 (annexin A11)
- PMAIP1 (phorbol-12-myristate-13-acetate-induced protein 1)
- PRPF18 (pre-mRNA processing factor 18)
- CARMIL1 (capping protein regulator and myosin 1 linker 1)
- CA4 (carbonic anhydrase 4)
- ANK2 (ankyrin 2)
- CACYBP (calcyclin binding protein)
- SLC25A16 (solute carrier family 25 member 16)
- CYP3A43 (cytochrome P450 family 3 subfamily A member 43)
- CREM (cAMP responsive element modulator)
- CHRNG (cholinergic receptor nicotinic gamma subunit)
- FERMT2 (FERM domain containing kindlin 2)
- BHLHE40 (basic helix-loop-helix family member e40)
- CD84 (CD84 molecule)
- CDKN2D (cyclin dependent kinase inhibitor 2D)
- ABCC8 (ATP binding cassette subfamily C member 8)
- CLEC4M (C-type lectin domain family 4 member M)
- IGF1R (insulin like growth factor 1 receptor)
- GAPDH (glyceraldehyde-3-phosphate dehydrogenase)
- PUF60 (poly(U) binding splicing factor 60)
- CDK8 (cyclin dependent kinase 8)
- AICDA (activation induced cytidine deaminase)
- CLN8 (CLN8 transmembrane ER and ERGIC protein)
- FAM149B1 (family with sequence similarity 149 member B1)
- ADAMTS7 (ADAM metallopeptidase with thrombospondin type 1 motif 7)
- AGPAT4 (1-acylglycerol-3-phosphate O-acyltransferase 4)
- POLD4 (DNA polymerase delta 4, accessory subunit)
- EPB41L1 (erythrocyte membrane protein band 4.1 like 1)
- RAC2 (Rac family small GTPase 2)
- CYLD (CYLD lysine 63 deubiquitinase)
- CDH17 (cadherin 17)
- JPT2 (Jupiter microtubule associated homolog 2)
- AKT1 (AKT serine/threonine kinase 1)
- CHD5 (chromodomain helicase DNA binding protein 5)
- CALY (calcyon neuron specific vesicular protein)
- GPRASP3 (G protein-coupled receptor associated sorting protein family member 3)
- BCLAF1 (BCL2 associated transcription factor 1)
- CHRNA4 (cholinergic receptor nicotinic alpha 4 subunit)
- LINC00574 (long independently transcribed non-coding RNA 574)
- COL10A1 (collagen type X alpha 1 chain)
- ABHD6 (abhydrolase domain containing 6, acylglycerol lipase)
- ATRX (ATRX chromatin remodeler)
- AMIGO2 (adhesion molecule with Ig like domain 2)
- IDUA (alpha-L-iduronidase)
